Organism: Homo sapiens
Source: BioGRID ORCS
Library: Human Improved Genome-wide Knockout CRISPR Library (CRISPRn, knockout, Cas9)
Format: Pool, positive and negative selection
Genes scored: 1109
Analysis: MaGeCK
Study: Lalonde ME (2023), PMID 36134452

Hits (1109):
ATP6V0C, PCNA, PFDN6, KIF23, QARS1, SF3B5, UMPS, CLP1, PHF5A, RCC1, GINS1, WDHD1, POLR2L, RPS5, YRDC, NEDD8, ESPL1, PSMA2, SCD, RPL37A, ATP2A2, RPL8, IARS1, NCBP1, GINS2,
TRIAP1, CNOT3, GPN2, DKC1, ACTL6A, NSA2, RACK1, VMP1, TOP2A, DDX49, CDC7, TUBB, LAS1L, GABPB1, UBTF, CDC27, PHB2, NHP2, SNU13, SMU1, EIF2B4, BUD31, CDC123, SOD2, FPGS,
YARS1, GTF2H3, RRP9, PPCS, GGPS1, SNRPF, HNRNPK, SRSF3, SF3B3, PHB1, NMNAT1, ADSL, RBM39, CPSF3, TUT1, DTYMK, RPP21, MCM6, INTS11, DNLZ, POLR2F, SPOUT1, PAFAH1B1, RPS3, WDR77,
SDAD1, AHCY, COX17, RPP25L, HSPD1, HINFP, WDR33, NARS1, DUT, WDR74, PSMB4, RPAP1, RBBP4, NAMPT, EIF6, UBL5, POP5, TRMT112, CDK9, ATP6V1B2, H2BC9, ZWINT, RPE, EIF4A3, TINF2,
ABCE1, PAK1IP1, ATP6V1C1, PSMD12, SCAP, LARS1, TXNL4A, EIF3F, ISCU, RPS18, RPL11, RPS4X, TPT1, HJURP, DDX56, XAB2, SBDS, EEF2, EMC7, SF1, GMPS, BIRC5, GNL3, HMGCS1, FARSB,
DTL, RPA1, PCBP1, GUK1, CDK1, DYNC1I2, PSMC4, TIMM13, SARS1, SRSF2, CLNS1A, PPIL2, GAPDH, RANGAP1, DIMT1, LYRM4, LIAS, PGK1, SPC24, LRR1, SF3B4, XRCC6, RTCB, PSMA7, DDX54,
ECD, CFL1, RPS29, ABT1, DNAJA3, WDR83, CDS2, ACTR10, COPA, POLR1F, PRELID3B, EIF2B1, RPL24, GART, EIF1AX, TSR2, FAU, PRMT1, RPS23, KDM5C, ELOB, ATP6V1A, SAMM50, YARS2, SACM1L,
AP2M1, ATP6V0D1, TIMCC, ALG2, NOL6, COPS6, CTDP1, ERH, SEC61A1, TANGO6, TTC27, RPL13A, SSRP1, HSPA8, CIAO2B, AURKB, DYNLRB1, PRIM1, SNRPD3, POLA2, POLD1, PWP2, FNTB, RTF2, PRPF19,
RRM1, TYMS, PRELID1, THOC2, RPS8, LONP1, RPF2, MMS19, CDC20, ELP3, COPS5, SNAPC5, RPS9, FDX2, RPL13, ALG1, BANF1, RPL15, RPL10A, MTREX, DDX51, NUDT21, UBE2M, FDXR, TUBG1,
WDR18, VHL, UROD, H2AC14, EIF4E, HSPA9, UBE2I, MARS1, PRPF38A, ATP6AP1, NELFCD, POLR2C, SNAPC1, DDX18, ANAPC10, IMP4, CENPM, PSMB1, EIF1, CKAP5, TUFM, NUTF2, VIRMA, RPA3, PSMD3,
SNRPD2, OGT, TOP3A, SRSF1, MCM2, RFC4, HSCB, NIP7, DNM2, TXNL4B, ATIC, COASY, CIT, NAA20, COQ4, ERCC3, ATP5F1B, AIFM1, ATP5F1A, RPS19, INTS4, GTF3C5, GMPPB, DBR1, NAPA,
EIF4A1, NAT10, SF3B6, SRSF7, CAD, PMF1, DHDDS, PSMG4, TAF12, COPS8, EIF3I, MED4, MAX, PTPMT1, SUDS3, TOMM22, RPL23, EIF5A, TPI1, METTL14, SNRNP35, PPP4C, RPP38, ORC6, SNAPC4,
SS18L2, LTO1, IMP3, GNB1L, SNF8, PSMB3, ACO2, CMPK1, FDPS, DDX47, NCBP2, TTC1, RPL18A, CCT7, PKMYT1, OSGEP, RABGGTA, SNRPD1, SDE2, ENO1, HNRNPL, CCT8, SLC1A5, PSMB6, NMT1,
RFC3, PAM16, UPF1, SUPT4H1, ARMC7, EPRS1, CCNK, WDR55, RUVBL2, COX6B1, PMPCB, SRP54, DHX37, MAD2L2, DHX9, CTPS1, NFS1, SMARCB1, PFAS, TSLIG1, ERCC2, SRBD1, DDB1, CINP, TIPIN,
PISD, GTF2E1, MED6, TONSL, POLR2E, NOP16, MED20, PUF60, GEMIN7, EIF3A, PDPK1, EXOSC6, POLR3H, CDC23, DGCR8, SNRNP25, NUBP1, ANKLE2, MED23, ISG20L2, RPL18, AFG3L2, VCP, MRPS27, UQCRC1,
ABCB7, ATP5F1D, RIOK2, NVL, MED22, CSE1L, RPL36, PSMB2, RTEL1, AIRIM, GTPBP4, BUB3, AP2S1, USP39, ELP6, MRPL43, BRF1, SLU7, TFRC, PPP2CA, GTF3C4, CHMP4B, COPB2, MTHFD1, TAF6,
RPIA, ROMO1, RPLP0, VMA22, PDCD2, FARSA, SUPT16H, EIF2B5, EFTUD2, PGS1, LSM7, RBM14, RCL1, RPS11, INTS9, CTCF, SDHC, EXOSC2, MVD, DMAP1, POLD2, LSM2, WDR43, AAMP, DDX39A,
MED11, RNASEH2A, WDR75, RSL1D1, SMC5, HAUS7, ZBTB35, AARS1, POLR3B, RINT1, VEZT, OGDH, TIMM10, LSM4, SNAPC2, DDOST, MBTPS1, SART3, URI1, IPO13, NCAPD2, WDR1, ATP6AP2, MCM5, PCYT1A,
GTF2B, TFAM, HARS1, CDC45, ARL2, UBA52, POLR3A, CPSF2, PPAT, THG1L, RPL19, CCT3, NDUFAB1, FTSJ3, PRPF31, BRF2, POLR3K, FOXO1, SEC13, RPS16, PLK1, BRIX1, SPRTN, PRPF8, FNTA,
DHX16, TRMT5, EIF2B2, PGAM1, TBCD, POLR2A, CHMP2A, CPSF4, POLR2H, NUBP2, VMA21, CIAO3, EXOSC4, ELAC2, ALDOA, PRPF38B, NUP88, NSMCE1, LSG1, RPS21, SNRNP200, DDX20, RPS7, DNAJC11, CAPZB,
NOP58, COA5, SAE1, H3C14, U2AF1, YJU2, INTS3, CARS1, LARS2, RPL27A, ATR, GPN1, EMC3, DNMT1, TUBA1B, RPP14, CLASRP, PTPN23, GFPT1, CRCP, RRP12, LSM11, SBNO1, SDHAF1, NOL9,
PCID2, GRPEL1, RFC2, CFAP298, ATP6V1H, ZPR1, DPAGT1, RAD51C, ARIH1, ITPK1, COA3, U2AF2, SLC2A1, RRM2, CENPA, METTL1, PSMA3, POLR1A, CIAO1, NPLOC4, TRMT6, XRN1, PRPF6, DHODH, GSPT1,
NEDD1, WDR82, TAFAZZIN, EIF3D, CENPN, ATP6V1G1, MDN1, ARF1, SLC7A1, MYC, KRR1, SRP19, DHX33, TTI1, MRPL34, SRSF11, GRWD1, NIFK, CENPK, COA6, RFC5, PPAN, TRNT1, ZCCHC9, EBF1,
GCLC, MRPL41, MFN2, TAF1C, HEATR1, MED24, LSM10, PRMT5, MRPL57, DAP3, VMA12, WTAP, NELFB, H2BC7, ATP6V0B, NDE1, TIMM44, TELO2, CPSF1, BUD23, TRMT61A, DDX5, SDHAF2, ELP4, UTP23,
PPA2, TMEM258, MRPS25, TARS2, UQCRC2, UTP25, CDIN1, DCTN4, WDR70, PFN1, CLTC, DHX35, NAA50, NOTCH2NLA, PSMA5, GINS4, COX15, RHOA, MCM3AP, AFG2B, FAM50A, TUBGCP2, INCENP, AMD1, LETM1,
NOB1, POP1, CDIPT, MRPS34, MCM7, PYROXD1, SUPT5H, TICRR, ABCF1, TSR1, DHX8, TUBE1, MASTL, STX5, FARS2, ARGLU1, NOC4L, ACTR8, RFWD3, RPLP1, POP4, FASN, ELP1, MVK, TBL3,
CSNK1A1, TOPBP1, NUDCD3, HNRNPU, MAK16, ATRIP, BCS1L, PKM, GTF2A2, RRS1, HAUS6, CHEK1, ACTR1A, THOC5, XRCC5, H2AC15, KDM8, DARS2, CCND3, FSAF1, IGBP1, MRPL10, SARS2, CDT1, ATP5MF,
EIF3G, MRPS21, HDAC1, MTG2, COPB1, ARFRP1, NCAPG, POP7, ISY1, EMC2, VPS28, DR1, DDX55, CHAF1A, PABPN1, TTC4, TRPM7, SNAPC3, DHX36, CSTF3, CHKA, MARS2, NOP14, RAD21, TUBGCP4,
RPS24, NUP160, COQ2, PSMD11, G6PD, SMG6, HAUS1, SUPT6H, PARS2, HYPK, RPL28, CRLS1, NOP56, IMPDH2, PMF1-BGLAP, DHPS, STEAP3, PDCD11, TKT, UFC1, PPIL1, SNRNP27, URM1, INTS15, VARS2,
SYS1, MRPL53, MED28, POLRMT, MRPL28, MRPS35, ZNHIT2, OPA1, TAF10, RPA2, PMVK, ELL, NELFA, PHAX, DPH6, CTU1, EXOSC3, EFL1, MRPL37, IK, MMACHC, VARS1, UTP20, MRPL17, DHX15,
YTHDF2, ELP2, TOE1, ADAT3, NOL12, PMPCA, AK2, POLR1B, WDR25, COA7, IREB2, ALYREF, NCAPG2, MAGOH, SSU72, XRCC3, SF3B2, UTP4, CEBPZ, SUPV3L1, GPX4, PPP1R15B, RAE1, MRPL55, E4F1,
TMED10, KIN, RPTOR, CCDC47, MRPS26, RBM19, CDAN1, NLE1, SRPRB, MRPL4, HTATSF1, CDC16, COX10, MRPL21, NKAP, PSMC3, MRPS12, GTF3C1, SCO2, HSD17B12, PPA1, LUC7L3, TWNK, TRNAU1AP, SYMPK,
NUP93, SLC25A1, TRAPPC5, GTF2H4, TP53RK, TPR, HNRNPH1, PFDN5, EXOC6, MRPL52, PTTG1, PSMD2, ILF3, CDC37, SKP2, PELO, SMC1A, CYC1, TRAPPC1, UTP18, MRPL38, FEN1, CHCHD4, TUBGCP3, EIF2S3,
AQR, TSEN54, PPIL4, YJU2B, UTP11, GATB, POLR2G, H2AC18, SHQ1, USP5, PGD, TFB1M, HCFC1, PRC1, ACLY, RPLP2, PMM2, NUP85, TSEN2, TEX10, PITRM1, BCAS2, SEH1L, UXT, EXOC3,
AATF, ATPAF2, CTR9, ELP5, FASTKD5, SIN3A, SAP30BP, NCAPH, MEPCE, INTS6, LAMTOR2, RBMX, PES1, H2AC17, RAD51, SNRNP70, POLR2I, PNN, TIMM22, ELOF1, VBP1, INTS2, SNRPB, DLD, KDSR,
TSC1, GNL2, BOP1, MIMS1, GLRX5, RANBP1, ZBTB17, ANAPC5, SLC7A6OS, SART1, SH3GL1, TIMM8A, VPS18, RBSN, COPZ1, NDOR1, GFER, MOCS3, TFB2M, RMP64, SPTSSA, MRPL44, POLR1E, RPL27, GPI,
NCAPH2, RBM15, PSMC2, SRM, TTC7A, STK11, SNRNP40, DDX42, GEMIN5, YY1, MED12, NXT1, GEMIN6, INO80, TIMM29, GLS, MRPS30, SEC63, RNPC3, CHTF8, STARD7, UFD1, GPATCH1, PDRG1, TACC3,
THOC3, NPAT, MRPL20, EP400, PGLS, GCSH, MCMBP, NDUFA13, GET3, ALG14, PNKP, HGS, THAP11, MECR, RAD51D, DCTN3, ATP5MG, VPS16, SF3A2, KAT8, MED27, GLRX3, OAZ1, VPS39, UBR4,
UPK3BL1, HEATR3, PPIE, DPH1, IBA57, ATF4, XRCC2, MRPL12, ALAS1, CEP85, TBCB, TUBD1, GPHRA, PDCD7, AARS2, TEDC1, PPRC1, EXOSC1, PRPF4, EIF3B, BYSL, OIP5, MRPL36, CHMP6, NOL7,
PTPA, PPP1R8, TCF3, EXOSC5, CTNNBL1, NDUFC2, GBF1, ANAPC2, EEFSEC, FLVCR1, CCAR1, MRPS16, DAZAP1, STEEP1, WNK1, PTCD3, ANAPC1, GATC, UFL1, MAF1, TSC2, SNUPN, NOP9, POLR1H, NDUFB7,
UBE2T, VPS53, PNO1, USP37, PSMG3, STIL, NCF1, MYBBP1A, NDUFS2, BMS1, SMARCE1, METTL3, DOHH, TAF6L, BORCS8, BRD4, BRMS1, CCZ1B, CTU2, SUGP1, CDK6, RANBP3, COX5B, POLG2, THRAP3,
RAMAC, ZNF335, NR2C2AP, MTX2, PDE4DIP, SCYL1, HTRA2, GTF2IRD2B, ALAD, MCRS1, EMC4, MYH9, GSS, DIS3, PQBP1, SYVN1, RAB5C, CARM1, TIMMDC1, GTPBP2, GPHRB, CCDC86, FECH, H3C8, CHCHD3,
KANSL3, URB1, BUB1B, CASC3, TADA3, ZNF217, KCTD5, STRIP1, INTS10, KEAP1, DPH2, RPL35, SRP72, COX11, CAND1, SRSF6, MRPS18B, GTPBP8, PPOX, CDK5RAP3, BRD2, SLC20A1, DNAJC7, FBL, MRGBP,
SLC39A10, EDC4, BSG, LENG1, RPUSD4, MRPS23, UCK2, LENG8, EPS15L1, ZNF281, ARCN1, SPAG5, TXNDC17, MGAT1, SUPT20H, ARID1A, NDUFAF3, MTFMT, TAF5, KCNH2, PAX5, NSUN4, POM121C, YPEL3, COG1,
DMAC1, SNAPIN, TNNI1, PIM2, REEP6, RNF20, ALDOC, PTGER4, SLFN11

Screen: Cell-essential genes and growth restrictive genes in Tanoue
Genes with a negative log-fold change are essential in a B-ALL cell line, genes with a positive log-fold change confer a proliferative advantage upon KO in a B-ALL cell line
Cells: Tanoue (acute lymphoblastic leukemia cell line)
Setup: Timecourse, 14 Doublings
Phenotype: cell proliferation
